Set: Actinonin
Species: Homo sapiens
Database: Enrichr library Proteomics Drug Atlas 2023
Set type: proteins whose abundance changes after treatment with a compound
Resource: https://www.nature.com/articles/s41587-022-01539-0

Up-regulated or higher (140):
SPRY4, PLIN2, PSPH, PDSS1, CNOT8, HMGA1, SLC7A6, LRATD2, MT2A, MERTK, CTBS, CEBPB, ASH1L, KLC1, STEAP1, LYST, MT1F, PIP, SERPINE1, PSAT1, DOCK3, SLC7A5, GPT2, GTF2IRD1, CMC2,
ZBED6, ABTB2, SLC3A2, SLFN5, SLC25A25, TRIB3, NCBP2AS2, HIPK1, SDE2, IBTK, TMEM186, DNAJC15, SLC6A8, CLIC4, ITGAM, OCIAD2, BRMS1, PYGB, TMEM242, IQGAP2, DUSP4, PNPLA8, IGFBP6, NDUFB6, LMO4,
CEBPZOS, CD55, PRELID3B, R3HDM4, MT1X, NIBAN1, TIMM23B, ACP6, MKNK1, SLC38A1, FAM107B, ASNS, ATPSCKMT, KIAA1191, TMEM147, OBSL1, YME1L1, THSD4, TIMMDC1, SLC7A11, TUBE1, NT5E, GTPBP2, PLAU, TIMM23,
UPP1, ANTKMT, NARS1, RBPJ, CKM, PARP4, LYRM1, SPIN4, RANBP17, WWC3, HSBP1, RBBP8, PHGDH, IFRD1, LETMD1, GDF15, SLC7A1, PCK2, SLC25A36, ARFIP1, METTL22, FAM241A, AZGP1, KLHDC2, MALT1,
SLC25A39, ARHGEF2, TNFRSF6B, KMT5A, LAMA5, PRELID1, HOXB4, TSPYL1, MLPH, ACTBL2, SLC25A32, HOXB9, SIPA1L3, SH3D19, RBCK1, LAMC2, KLK6, FBXL17, DCLRE1A, SLC30A9, COX7A2L, GARS1, FLYWCH1, TIMM17A, COL7A1,
TACC2, NTSR1, SH3KBP1, MOCOS, SYNE3, SGMS1, FAM110C, SLC1A4, MRPS6, RUNX1, S100A14, FTH1, MAZ, APOOL, ZNF444

Down-regulated or lower (147):
PLD1, SC5D, MLF2, GABARAPL2, ZBTB44, LRRC58, ZNRF1, OTUB2, DPYSL5, ALG5, CRTC3, KMT2B, GTPBP8, SMAP1, PMS2, PIF1, SLC10A4, ACSM3, FAR1, VIM, PCSK5, ADAM22, CYTH3, APPBP2, FBXL16,
DIXDC1, ARID5B, SEMA3C, ENO1, MSMO1, G2E3, PRR11, CLU, STX1A, GINM1, ENTR1, NLGN2, TMEM59, CXXC5, SPC25, ARL6IP1, IP6K2, PCSK9, KSR2, NFU1, SCARA3, FDFT1, CERK, ZNF746, PPP2R2D,
MED30, TULP4, GNB5, KIF23, DHRS2, IDI1, HMGCS1, GCSH, TNFSF9, COMMD5, BRD10, CRIM1, GJC1, SQLE, DHCR7, CRYBG2, SLC26A6, FBXL4, BPTF, MARCHF6, TM7SF3, LRPAP1, CMIP, FGFBP1, CCN3,
CEP55, CD63, UBE3B, LAPTM4A, ANKRD39, KPNA2, ZFYVE26, ADCY10, TMEM135, CBFA2T2, HYAL2, SNX17, KCTD5, CLN3, TSC22D2, CCDC102A, KLHL20, METTL17, RELT, NAGPA, NDFIP1, SMAD1, NDFIP2, NEK6, LDLR,
ZRANB1, DNAJB5, CA8, IREB2, FAM124A, MON1B, WDFY2, SIRT3, PTRHD1, CHST14, SIPA1L2, STARD4, MTMR4, LRP10, SESTD1, CDC123, TIMP2, RTN4R, ENDOG, CCNDBP1, PRKX, CTSH, HSPA6, NPHP3, SPEG,
TRIM14, KLHL21, ZNF808, CASZ1, VSNL1, IFNAR1, KCTD6, SPIRE1, RAB27B, ECHDC3, ZBTB41, PEG10, MVK, HMGCR, TTLL4, TTC7A, UVRAG, APOB, BBS2, NR1D2, IFIT1, EGFL7
